Venlafaxine-1481 uM in DMSO-Rat-Primary rat hepatocytes-0.67d
Rattus norvegicus, Enrichr library DrugMatrix

Set type: genes differentially expressed in rat or human cells and tissues after a compound
Resource: https://ntp.niehs.nih.gov/drugmatrix/

Up-regulated or higher (327):
A2m, Abcc2, Abcf2, Abhd2, Acads, Acsl1, Actl6a, Acy1, Adora3, Adprs, Adtrp, Ahcy, Ak3, Akr1a1, Akr1c14, Akt2, Alg5, Ammecr1l, Anp32a, Anxa5, Apoa1, Apoa2, Apoc1, Apoe, Arf4,
Arfgef1, Arl8b, Armc10, Arpin, Asns, Atp5mc3, Atp6v0b, Bag3, Banf1, Baz1b, Bin1, Bsg, Bud31, Bysl, Bzw1, C13h1orf115, C3, C9, Canx, Casp4, Ccdc51, Ccl2, Ccn2, Ccng1, Cdh1,
Cdkn1a, Cfi, Chchd3, Chmp5, Clta, Cnih4, Cnppd1, Cnpy3, Cog3, Copa, Copg1, Cops4, Cp, Cth, Ctsf, Ctsl, Cul3, Cxcl1, Cxcl16, Cyp1a2, Cyp3a23-3a1, Dclre1a, Dctn5, Ddx1, Dgat2,
Dnajb9, Dnajc3, Dohh, Dram2, Dstn, Dusp2, Dusp22, Dynll2, Echs1, Eef1b2, Eif4a1, Eif4e2, Emc10, Enc1, Ephx1, Erlin1, Etf1, Fads1, Fahd2a, Fam107b, Fam76a, Fat1, Fbxw11, Fetub, Fth1,
Gadd45a, Gars1, Gdi2, Gem, Gfer, Glmp, Glod5, Gnai3, Golga7, Gpat4, Gpbp1, Gpx2, Grn, Gspt1, Gstm1, Gstp1, Gypc, Hao2, Hcfc1r1, Hexa, HIAT1, Hikeshi, Hmga2, Hmgn1, Hmox1,
Hnrnpf, Hsd17b6, Hspa8, Hspb8, Iars1, Il1rap, Ing4, Itgb1, Itih4, Kansl1l, Kcna2, Kdelr1, Klf4, Kpna3, Lamp2, Larp4b, Ldha, Ldhal1, Litaf, Lrrc42, Lsm14a, Lsr, Lypla2, Mal2, Manba,
Mapk6, Mgat3, Mgat4b, Micos10, Minpp1, Mogs, Mrpl16, Mrpl41, Mrps23, Msmo1, Mst1, Mtus1, Myadm, Myh9, Naxd, Nek9, Cbfb, Ngdn, Ninj1, Nlgn2, Nme1, Nploc4, Npm1, Nr0b2, Nr1h3,
Nrep, Nupr1, Oser1, Osgin1, P4hb, Pabir1, Pacc1, Park7, Pcbp1, Pccb, Pdcd6, Pdia4, Pdk2, Pecr, Pelo, Pgap6, Pgrmc1, Phb2, Phlda3, Pi4ka, Pigr, Pitrm1, Pkp2, Plat, Plbd2,
Plk2, Plrg1, Pmvk, Pnpla2, Pon1, Popdc2, Ppm1b, Ppp1cb, Ppp1r15a, Prdx1, Prkci, Prph, Psma1, Psmb10, Psmb7, Psmd13, Psmd5, Psme3, Psme4, Pten, Ptgr1, Ptpn11, Rab21, Rab5if, Ran,
Rbbp7, Rbis, Rbm10, Reep6, Rfwd3, RGD1561117, RGD1561181, RGD1563521, Rhoa, Rhog, Rnf10, Rnf130, Rnh1, Rpl10, Rpl10a, Rpl12, Rpl23, Rpl39, Rps11, Rps15, Rps19, Rps6, Rrp7a, Rsad2, S100a10,
Sars1, Scamp2, Scamp4, Sdcbp, Sdhb, Sec22b, Selenbp1, Selenof, Selenop, Serp1, Serpina3c, Serpina3m, Serpina3n, Sertad1, Sf3b2, Sft2d1, Sft2d2, Skap2, Skic8, Slc27a2, Slc2a2, Slc35f5, Slc3a2, Slc40a1, Slc48a1,
Slc4a4, Smad5, Smim14, Snx3, Sod2, Sorbs2, Sox4, Spp2, Srsf5, Stap2, Stat3, Stk38, Sypl1, Tacr1, Tardbp, Tars1, Tbca, Tfam, Tfrc, Timm10, Timm13, Tm4sf4, Tm9sf2, Tmed2, Tmem222,
Tmem256, Tnfaip1, Tomm22, Tpm4, Tpp1, Tpt1, Trappc10, Trim28, Tsen34, Ttn, Tuba1b, Tubb4b, Tubb5, Txnl4b, Uap1l1, Ube2j2, Ubl3, Ugdh, Usp5, Vdac2, Vkorc1, Vmp1, Vps11, Wdr83os, Ybx3,
Ywhah, Zfp688

Down-regulated or lower (273):
Acaa2, Acadl, Adam15, Adss2, Agrn, Ajuba, Alb, Aldh3a2, Anapc5, Apcs, Aplf, Arhgef7, Atp5f1c, Atp5mc2, Atp5mf, Atp5pb, Atp5po, Atp6ap2, Avpr1a, Azgp1, Babam1, Bex3, Bms1, Bri3, Btf3,
C1h11orf98, C1qbp, C1s, C2, Ca3, Cavin3, Ccz1, Cd14, Cd276, Cd2ap, Cd302, Cd63, Cdc42, Cdc50a, Cdh17, Cdv3l1, Cfl1, Churc1, Cisd1, Cisd3, Clcc1, Clk2, Clu, Cmc1, Comt,
Comtd1, Cope, Cops9, Copz1, Cox5a, Cpb2, Cr1l, Csgalnact2, Cuta, Cxcl9, Cyp1a1, Cyp2c11, Cyp2c22, Cyp51, Dalrd3, Ddi2, Ddx50, Dhrs1, Dnajc15, Dpm2, Dus1l, Dynll1, Eef1g, Egln1, Eif2s2,
Eif3h, Eif5, Enpp3, Ephx2, Erp29, Esam, Esd, Fam111a, Fam162a, Fcgrt, Fkbp11, Flna, Fnbp4, Gadd45gip1, Gbe1, Gc, Gnb1, Grhpr, Grk2, Gsta2, Guk1, Gusb, Havcr1, Hdhd5, Hp,
Hprt1, Hrg, Il15, Ilk, Immt, Itih3, Itm2c, Itpa, Jtb, Kdelr2, Lage3, Lamp1, Lamtor1, Larp7, Lcn2, Lgals3, Lgals3bp, LOC120101643, Lrp2, Lrpap1, Lrrfip2, Lurap1l, Macroh2a1, Manf, Mast4,
Mat2b, Mdh2, Mgmt, Mmp14, Mrfap1, Mrpl17, Mrpl18, Mrpl43, Mrpl45, Mrps24, Mrps35, Mrps5, Mtarc2, Mterf4, Naxe, Ndufa3, Ndufa5, Ndufaf8, Ndufb11, Ndufb7, Ndufb8, Nedd8, Nit1, Nme2, Nme3,
Npc2, Nsa2, Nubp1, Nup37, Oas1k, Orm1, Osbpl9, Ostf1, Parp2, Pdcd6ip, Pdlim1, Pdrg1, Pfdn5, Pgam1, Pgap2, Pgk1, Pgm2l1, Pmpca, Pnrc1, Pole4, Polr1h, Polr2f, Polr2g, Ppa1, Pqbp1,
Prdx2, Prelid1, Prkd2, Psma5, Psma6, Psmb3, Psmd4, Psme1, Pts, Puf60, Pum3, Rab11a, Rack1, Rbp1, Renbp, Retsat, RGD1564906, Rheb, Rnf19a, Rnls, Rpl21, Rpl32, Rpl6, Rps10, Rps17,
Rps20, Rps3a, Rps5, Rps8, S100a16, Sar1b, Scp2, Sec11a, Selenoh, Serping1, Sh3bgr, Slc16a3, Slc22a1, Slc22a18, Slc25a3, Slc31a2, Smox, Smpd1, Snrpel1, Snw1, Snx5, Sod1, Sptbn1, Srd5a1, Srsf11,
Stmp1, Sub1, Dst, Sumo3, Swi5, Tceal9, Tcp1, Tes, Tgm2, Thoc5, Timcc, Timm23, Tln1, Tmed9, Tmem254, Tmem43, Tmem50a, Tmod3, Tprg1l, Trak2, Tsku, Tspan31, Ttc19, Tulp3, Txn1,
Ube2g2, Ube2r2, Ufsp2, UGT1A6, Unc50, Uqcc2, Uqcrc2, Uqcrh, Urah, Urod, Usp18, Vdac3, Vps25, Vps9d1, Vtn, Wdr1, Wdr13, Wfdc2, Wsb2, Xpo1, Yrdc, Zfp36l1, Zwint
